Organism: Homo sapiens
Source: Enrichr library LINCS L1000 CRISPR KO Consensus Sigs
Set type: genes differentially expressed after knockdown, knockout, mutation or overexpression of the named gene
Resource: https://maayanlab.cloud/sigcom-lincs/#/Download

Up-regulated or higher (247):
CRYAB, MYO1B, RFTN1, RGCC, KLK7, TARP, WASHC4, CLN8, RREB1, MS4A3, PRNP, ELANE, HSPA1A, ODC1, PCSK1N, KCNK12, BEX4, ECM1, TUBB6, FOLR1, ARHGAP29, ATP8B1, MCL1, KCTD12, FHOD3,
WNK1, PRTN3, FAF2, RNF44, DLST, JMJD1C, HSPB8, STK38, PELI1, JUP, HMOX1, KRT14, PYCARD, GSTP1, RASSF2, PBX3, FLII, ADIRF, POLR3G, PKD2, CTSD, RAB11FIP1, PAWR, PTHLH, ITGB7,
TGM1, SNCA, VPREB1, PTPRE, BMP2, KLF6, TUFT1, NBEAL2, SCG5, CHD7, ARG2, LARP1, CTNND1, SERPINB2, TNFRSF10B, NOP16, KRT13, HNRNPAB, AKR1B1, COL4A6, GAB2, RHCG, AREG, STC2, PHIP,
ITGAM, EGR2, DDX3X, MMP3, ADCY9, ANXA3, SIRPA, CLTB, FGFBP1, WT1, CA2, PLK2, FERMT1, PODXL, STIP1, MSN, FHL1, DENND3, KLK10, HAS2, ANKRD11, DDX21, XPO7, JAK1, DIAPH1,
PAPSS2, RIPK4, GOLGA8A, HIP1, PIEZO1, CRISP3, ADGRG6, STK10, FILIP1L, TNNC1, MAP7, CLIP2, KLK5, ADO, SPRR3, CDV3, KLF4, SPRR2B, TRIB3, TFPI2, LCN2, CALB1, MYOF, NRBF2, PIK3CD,
AHNAK, TACSTD2, MFAP5, HSPA4L, ADAT1, MATN2, FZD2, DSG3, MACF1, CLEC11A, EHD3, PLEKHM1, SOX11, STX3, IGFBP6, CCND2, GNAI1, CRYBG1, ZBED2, KLK13, WWC1, RAPGEF2, EXT1, TGFBR2, CHEK1,
PKP2, ELF4, TTC39A, SULF1, SOWAHC, SGK1, RNF10, TRIM16, HSPA5, SLPI, PRKD2, SFRP4, GATA6, MCM3AP, CHST11, EPS8L1, HOMER3, PALLD, TNNT1, EIF2S3, FLNA, NXN, FTO, JCAD, CRCT1,
FUT1, PDIA6, NPIPB3, CARD10, VCL, NT5E, LRRFIP1, JMJD6, LPCAT1, EML1, DSG1, CLIC3, SIRT3, MN1, ZDHHC11, NRP1, GOLM1, HSPA9, WDR26, FASTKD5, INAVA, KLK8, SPRR1A, SLC7A5, KLK11,
IFI27, UBE2G2, VAMP8, RTN2, SEC14L1, CDH13, EEF1A2, MICB, KRT18, RRS1, AMOTL2, HSP90AB1, MYO1D, MYH10, PPRC1, PXDN, VDAC2, FST, FLRT3, LTBP2, CRABP2, CDA, CUX1, RHOF, RNF167,
CDH16, EPHA2, INHBA, WIPI1, S100A10, PTGER4, ZYX, MSLN, PDZK1IP1, SLC39A6, UPP1, F2RL1, AZU1, AFF1, PNMA8A, MPDZ, TFF1, MICAL1, GADD45A, DUSP7, KLC1, TMEM255A

Down-regulated or lower (246):
ACSL5, ADAMDEC1, AGA, AGR2, AK4, AKAP7, AKR1C3, AKR7A2, ALG5, ALG6, ALOX5, APOBEC3G, APOC1, APOC2, AQP4, AQP9, ARB2A, BCL2A1, BEX1, BIRC3, BTBD3, C1QA, C1QB, C1R, C1S,
C3, CADM1, CCL19, CCL20, CCP110, CD163, CD2, CD300A, CD36, CD3E, CD69, CD83, CDK1, CDKN2C, CDKN3, CFB, CHEK2, CHI3L1, CHI3L2, CHN1, CHN2, CHPT1, CLDN10, CLEC2B, CLEC7A,
CNIH1, CNN3, CNPY3, COMMD8, COMT, COPS7A, CP, CPB1, CRYL1, CST3, CTNNA2, CTSH, CXCL10, CXCL13, CXCL8, CXCL9, CYP27A1, DAPK1, DCLK1, DCXR, DEPTOR, DLK1, DMAC2L, DPM1, DRC9,
EFHC2, ELOVL5, EMID1, ENO2, ENPP2, ENPP4, EPHA4, EPHB2, EPS8, EVI2A, FADS1, FADS2, FMO3, FOLR2, FOXF1, FUCA1, GABRP, GATM, GCA, GIMAP5, GLUL, GNG10, GNG4, GPR37, GRIA2,
GSTO1, GTPBP8, HLA-DMB, HLA-DOB, HMGCS1, HNMT, HP, HS2ST1, HSPB1, ICA1, IDH2, IDO1, IGFBP5, IKBKE, ING3, IPCEF1, IQGAP2, ITGAE, ITGB3BP, KCNJ2, KDM5D, KRT10, KYNU, LEF1, LGMN,
LMO3, LPAR6, LTF, LY75, LY86, LYN, LYPLA1, LYZ, MANSC1, METTL5, MGP, MKNK1, MMP7, MOXD1, MS4A1, MS4A4A, MS4A6A, MT1M, MX2, NDP, NDUFB5, NME4, NME5, NNMT, NPY,
NRN1, NSL1, NTS, OLFM1, OPHN1, PCP4, PDK3, PDLIM4, PIGF, PIR, PLAC8, PLCB1, PLEKHF2, PLOD2, PLPP3, PLPPR4, PLTP, PMP22, POLE2, POLR1D, PPP2R3C, PRKACB, PRPS2, PSMC6, PTGDS,
PTGS2, RAB13, RAMP1, RARRES1, RBM3, RHOB, RNASE1, RNASE6, RPA3, RPS4Y1, RUBCNL, S100A2, S100A9, SAMSN1, SAR1B, SAT1, SCD5, SCRG1, SCYL3, SDC2, SEC23A, SELENOF, SELENOP, SELENOW, SERPINA1,
SERPINA3, SERPINB9, SERPINF1, SIDT1, SKP2, SLC15A2, SLC26A2, SLC5A6, SMYD2, SNAP25, SORD, SP3, SRC, SSBP2, SUB1, TASP1, TBC1D9, TCIM, TCTN2, TF, TFF3, TFPI, TGFBI, TLK1, TLR5,
TMEM106B, TMEM123, TMEM126B, TMEM14A, TMEM14B, TMEM176A, TMEM176B, TMT1A, TMX1, TNC, TSC22D1, TSPAN6, TXNDC9, UFL1, VAMP4, VCAM1, VSIG4, ZBTB18, ZDHHC6, ZNF226, ZNF552

Gene list: P2RX1
